Postnatal Epidermal Crest Fates GSE72268 1
Homo sapiens, Enrichr library RNAseq Automatic GEO Signatures Human

Study: GSE72268
Set type: genes differentially expressed between conditions of a GEO RNA-seq study

Up-regulated or higher (250):
AC013264.1, ACAA2, ADAM12, ADAMTS2, ADAMTS7, ADAMTSL1, ADGRL4, AHRR, AK5, AKT3, ALDH3B1, ALX1, ANXA6, APBB1, ARHGAP24, ARHGEF6, ARID5B, ARNT2, ARRB1, ATOH8, AXIN2, BACE1, BEX1, BIN1, BMF,
BNC2, CABLES1, CALHM2, CAPN5, CCDC140, CCDC80, CD99L2, CHN1, CITED2, CLDN11, CLEC11A, CNTNAP1, COL13A1, COL18A1, COL1A1, COL1A2, COL5A1, COL5A2, CPNE7, CPT1C, CRACD, CREBRF, CRIP2, CRISPLD2, CSF1R,
CSPG4, CTHRC1, CTSO, CUL4B, CXXC5, CYP1B1, DAAM2, DAB2, DAGLA, DCHS1, DDR2, DENND5A, DIP2C-AS1, DLC1, DNALI1, DOCK2, DPYD, ECSCR, EFEMP2, EMILIN2, ENG, ENO2, EPB41L3, EPDR1, ETV1,
F2R, FAM20C, FAXDC2, FBLN7, FBN1, FBXL7, FERMT3, FGFR1, FKBP10, FLNC, FLOT1, FMN1, FMNL1, FMNL3, FOXN3, FSD1, FZD7, GFRA1, GLI2, GLIS1, GMPR, GNG11, GNG2, GPM6B, GPR173,
GYPC, HEYL, HHEX, HLA-DPB1, HNMT, HOXB2, HOXB3, HOXB4, HOXB5, HOXB6, HOXB7, HPCAL1, HSPB6, IFFO1, IFT122, IGF2, IGFBP4, IP6K3, IQGAP2, ITGA4, JAM3, KANK2, KCNAB2, KCNE4, KCNK2,
KCNN4, KIAA1755, KLF9, KLRC3, LAYN, LGALS1, LIFR, LMO7, LOX, LOXL1, LOXL2, LPL, LRCH2, LTBP1, MAP3K5, MEGF10, MEGF6, MEX3B, MLPH, MMP17, MOXD1, MTMR9LP, MYL9, MYLK, NAV2,
NEK6, NES, NID1, NPR2, NR2F1, NREP, NRP1, OLFML2B, PABPC5, PAX3, PCDHGB4, PDE3B, PDE4A, PDE6G, PDGFRB, PIEZO2, PKDCC, PKN1, PLEKHO1, PLPP7, PLXND1, PMP22, PPARG, PRCP, PREX1,
PRKD1, PRR16, PRTG, PTPRG, PTPRJ, PTPRS, RASA3, RASSF4, RCN3, RELN, RGL1, RHOBTB3, RNF157, RP11-277P12.6, RSRP1, RUNX2, RUNX3, SCARF2, SCN1B, SECISBP2L, SECTM1, SELENBP1, SERPINE1, SERPINF1, SH2B3,
SH3RF3, SIPA1L2, SLC16A4, SLC26A2, SMAD6, SNAI1, SNTB1, SOCS3, SORBS2, SORT1, SOX5, SPARC, SRGN, SSC5D, ST3GAL2, ST8SIA6, STARD9, STC1, STMN3, SUSD2, SV2A, SYT11, SYTL2, THRA, THY1,
TIMP2, TLN1, TLN2, TLR4, TMEM158, TMEM255A, TNS2, TNS3, TOX2, TRAK2, TRIB2, TRPV2, UBA7, UCHL1, VIM, WI2-1896O14.1, WNK4, ZCCHC24, ZEB2, ZFYVE28, ZMIZ1, ZNF333, ZNF469, ZNF521, ZNF608

Down-regulated or lower (250):
FSCN1 KCNJ5 BTBD16 CLMB DSC1 BLCAP TMOD3 GREP1 RHOD LPAR5 DUSP6 SLC20A2 MANF AMIGO2 SLC1A5 GAST DST RGS2 IGSF3 TNS4 CHRNB1 KRT16P4 PRNP OAS3 EXOC6B
BICD2 EFNB1 FLNB PTGFRN RNASEH2CP1 PITPNC1 ADARB1 CT62 PTHLH FST LLNLF-176F2.1 SLC31A2 CYP27B1 C7orf57 ERP44 IGSF9 GFOD1 KLRG2 COA7 CCDC85C ZNF185 SUGCT FAM169A MFAP5 TMEM40
AK4 FOXL2 SYBU S100A16 IFRD2 ITPK1 PPRC1 AJUBA OCIAD2 PNP ABLIM1 ITGA6 CRELD2 ERVMER34-1 PRKCQ SLC35F2 NPM3 NFASC LCE1B GALNT18 IL12RB2 DIRC3 PCK2 POLR1G NUPR1
ARHGAP25 PLEKHA1 MOB3B NOL6 TTLL12 NLRP3P1 CFAP251 AFAP1L1 ZBED2 SH3TC1 PCDH7 TNFSF8 CSTA SCN4B CXCR1 LRRC42 XG TENM2 TMEM154 GCLC TRIM14 MARK1 ACSS2 ARTN PLA2G3
THSD4 LIMA1 IL1RAP TEX2 SLC46A1 RAET1G F3 NIPAL1 DIAPH1 BCAR3 PLEK2 CTDSPL KRT14 S100A11 TBC1D2 KRT1 PYGL PIK3C2G PKP2 GSDME XYLT1 SPINK6 SLC10A2 TPD52 PXN
NOG DUSP11 TMEM200A CRYBG1 NDFIP2 HMOX2 SLC7A1 EXPH5 SIAH2 LCE1E SLAMF7 USP31 POLR1B SDR42E1 IL20RB GOT2 SDF2L1 LAMP3 SLC16A2 SH3RF2 MREG FGFBP1 KRT18 MYBBP1A IFNK
PARD6G APLN CD177 LGALSL MN1 RP5-862P8.2 MVD DDX60 NOS1 HYOU1 PSTPIP1 HERC6 KRT5 VSNL1 FOXN1 PHACTR3 RTN4R SHISA6 BEND3 SLC27A6 ADGRG6 SLC38A1 DLK2 HACD2 PPARGC1B
TM7SF3 LIPG MB21D2 ITM2A RAB38 AFAP1L2 DEF6 BNC1 FRMD4B PRMT5 SLC2A1 MAPKAPK3 PLA2G4B NOP16 PCED1B HOMER2 OSBPL10 DSCAM MEAK7 TGM1 DSG1 RRP12 POU3F1 NKX1-2 NF2
RALA KRT16P6 WDFY2 NOP2 MYBPHL SH2D2A LCE1C CASP14 SLC6A11 AJAP1 FEZ1 RAB7B EGFR TRIM7 MST1R IFIT1 ZFP36L2 EVPLL TUBB6 SCD5 RPS6KA4 PLAC1 SEMA3G AREG IGFL3
GALNT6 LYLDT1 SH2D5 PCDHAC2 ALOXE3 ANO4 ZFP42 EFNB2 HOOK1 KRT31 FHL1 SOWAHC COL4A6 ELAVL2 HSPA5 RFTN1P1 TP63 RRS1 GPT2 NOLC1 COBLL1 PDLIM1 MYC DUSP14 DUSP7
